Organism: Homo sapiens
Source: Harmonizome dataset Carcinogenome Chemical Perturbation Carcinogenicity Signatures
Set type: small molecule perturbation
Association: gene-small molecule perturbation associations by differential expression of gene following small molecule perturbation
Measurement: gene expression by L1000 assay

Increased expression (37):
- MEF2C (myocyte enhancer factor 2C)
- ARID5B (AT-rich interaction domain 5B)
- SNAP25 (synaptosome associated protein 25)
- ACAA1 (acetyl-CoA acyltransferase 1)
- SLC25A13 (solute carrier family 25 member 13)
- GABRA1 (gamma-aminobutyric acid type A receptor subunit alpha1)
- GABBR2 (gamma-aminobutyric acid type B receptor subunit 2)
- OLFM1 (olfactomedin 1)
- SNCB (synuclein beta)
- GABRG2 (gamma-aminobutyric acid type A receptor subunit gamma2)
- SLC12A5 (solute carrier family 12 member 5)
- SLC30A10 (solute carrier family 30 member 10)
- GIMAP6 (GTPase, IMAP family member 6)
- GADD45A (growth arrest and DNA damage inducible alpha)
- NRXN1 (neurexin 1)
- SCN1A (sodium voltage-gated channel alpha subunit 1)
- CYBRD1 (cytochrome b reductase 1)
- DCLK1 (doublecortin like kinase 1)
- SH3GL2 (SH3 domain containing GRB2 like 2, endophilin A1)
- BSN (bassoon presynaptic cytomatrix protein)
- ARHGAP29 (Rho GTPase activating protein 29)
- NRN1 (neuritin 1)
- PLSCR3 (phospholipid scramblase 3)
- SNAP91 (synaptosome associated protein 91)
- NSG2 (neuronal vesicle trafficking associated 2)
- RNF146 (ring finger protein 146)
- ADTRP (androgen dependent TFPI regulating protein)
- ATP1A3 (ATPase Na+/K+ transporting subunit alpha 3)
- STMN2 (stathmin 2)
- NTSR2 (neurotensin receptor 2)
- CLEC2D (C-type lectin domain family 2 member D)
- AADAC (arylacetamide deacetylase)
- HSD17B11 (hydroxysteroid 17-beta dehydrogenase 11)
- GIMAP4 (GTPase, IMAP family member 4)
- GABRD (gamma-aminobutyric acid type A receptor subunit delta)
- SLC17A7 (solute carrier family 17 member 7)
- RERGL (RERG like)

Decreased expression (22):
TXNDC9, CHMP4B, JMJD6, RXYLT1, PMM2, REEP5, AGAP1, SAP30BP, MXRA7, AKAP8, XPO7, TRAP1, CXCL8, GOLPH3L, FCER1G, PRPF3, TIMM9, TYROBP, REV1, USP36, PKIG, SLC7A5

Gene set: CRCGN016_MCF10A.WT.HP_24H:J03
tiabendazole 11.27 um perturbation at 24 h in MCF10A.WT.HP (Carcinogenome)
